# MGS1295 Murine heart ketogenic diet v WT GSE21368

Organism: Mus musculus
Source: Enrichr library SysMyo Muscle Gene Sets
Set type: genes differentially expressed in disease samples or models against controls
Resource: http://sys-myo.rhcloud.com/

Up-regulated or higher (218):
Abcb7, Acap2, Ackr3, Acsl1, Agl, Agmo, Alas1, Antxr2, Arf4, Armcx2, Asb15, Aspn, Atf1, Atp6ap2, Atp6v1d, Atrnl1, AW549877, B3galnt2, Bcas2, Bmi1, Btaf1, C1galt1c1, Calm1, Ccdc85a, Ccng1,
Ccnh, Cct6a, Cdc50a, Chac2, Chpt1, Chuk, Clic4, Clint1, Cnn3, Cnot7, Cog7, Cox11, Cpeb4, Cript, Cryab, Ctla2b, Cyrib, Dcun1d5, Ddx3x, Ddx3y, Ddx5, Dhx15, Dnaja1, Dnajb9, Dnm1l,
Dram2, Dsp, Dynlt3, Eif5, Ell2, Epc2, Erbin, Fastkd2, Fech, Fnbp1l, Fnip1, Frmd5, Gbe1, Gja1, Gm11451, Gns, Gpbp1, Grsf1, Gspt1, Gtf2a2, H2az1, H2bc4, Hccs, Heca, Hipk3,
Hmcn1, Hnmt, Hnrnpa2b1, Hnrnpc, Hsdl2, Hsp90b1, Hsph1, Ifrd1, Impa1, Ints6, Kbtbd7, Larp4, Dld, Lrif1, Lsm14a, Lyve1, Manf, Matn2, Matr3, Mavs, Mdh1, Mettl28, Mff, Mier3, Mmgt1,
Mndal, Mrpl13, Mrpl28, Mrpl39, Mrpl44, Mtfp1, Mtif2, Mtpap, Mzt1, Nbeal1, Ndufa12, Ndufaf1, Ndufaf4, Nlk, Nnt, Noct, Notch4, Nr1d2, Nudcd2, Nufip2, Nus1, Nxt2, Ogn, Paics, Pam16l,
Papolg, Pcmtd2, Pde7a, Pdgfd, Phkb, Plxna2, Pnpla8, Pon3, Ppara, Ppargc1a, Ppp1cb, Pptc7, Psma1, Pttg1ip, Qki, Qser1, Rab10, Rab1a, Rab21, Rab2a, Rab6a, Rad21, Ran, Rbm7, Rheb,
Rmdn1, Rnf115, Rnf128, Rnf144b, Rock1, Rpl8, Rps24-ps3, Rrm2b, Rrs1, Samtor, Cd36, Scfd1, Scube2, Secisbp2l, Selenot, Serinc1, Sesn1, Sgcb, Sgk1, Sirt1, Slc18b1, Slc72a1, Smim30, Snx13, Socs6,
Sos2, Spopl, Spryd7, Sptan1, Srsf1, Ssb, Strip2, Syap1, Tcim, Thbd, Thoc1, Tjp1, Tmco1, Tmem123, Tmem126a, Tmem263, Tmem47, Tmem70, Togaram1, Tomm70a, Trappc8, Tsc22d2, Tspan12, Tspyl1, Tuba4a,
Tuba8, Tubb2a, Txnl1, Uba2, Uba3, Ube2a, Ube2q2, Ugp2, Vapa, Wdr3, Xpot, Ythdf3, Zfp260, Zfp438, Zfp51, Zfp706, Zfp758, Zfp799

Study: GSE21368
